Organism: Homo sapiens
Source: Enrichr library LINCS L1000 Chem Pert
Set type: genes differentially expressed after treatment with a drug or compound
Resource: https://clue.io/

Up-regulated or higher (12):
RREB1, ATP5PO, DDB2, WSB2, KAZN, WNT7A, ITPK1, GGCX, TANC2, MFNG, AMDHD2, AFF1

Down-regulated or lower (7):
PSMA7, CCNC, ADAP1, CRB1, ALDH9A1, DSN1, CLEC16A

Gene list: CPC012 A375 6H-np-002491-10.0
